Set: BRD-K53783288
Species: Homo sapiens
Database: Harmonizome dataset LINCS L1000 CMAP Chemical Perturbation Consensus Signatures
Set type: small molecule perturbation
Association: gene-small molecule associations by differential expression of gene following small molecule perturbation
Measurement: gene expression by L1000 assay

Increased expression (42):
- NKX2-1 (NK2 homeobox 1)
- PAFAH1B3 (platelet activating factor acetylhydrolase 1b catalytic subunit 3)
- LMO3 (LIM domain only 3)
- AOC3 (amine oxidase copper containing 3)
- SUZ12 (SUZ12 polycomb repressive complex 2 subunit)
- GPA33 (glycoprotein A33)
- SOD3 (superoxide dismutase 3)
- PIGZ (phosphatidylinositol glycan anchor biosynthesis class Z (Gwada blood group))
- DNAAF8 (dynein axonemal assembly factor 8)
- RNF128 (ring finger protein 128)
- FABP1 (fatty acid binding protein 1)
- TSPAN13 (tetraspanin 13)
- RDH5 (retinol dehydrogenase 5)
- SNTB2 (syntrophin beta 2)
- SPHK2 (sphingosine kinase 2)
- RAMP2 (receptor activity modifying protein 2)
- SEMA3G (semaphorin 3G)
- MAGEA12 (MAGE family member A12)
- MAGEA3 (MAGE family member A3)
- SULT1A2 (sulfotransferase family 1A member 2)
- CLBA1 (clathrin binding box of aftiphilin containing 1)
- CBFA2T3 (CBFA2/RUNX1 partner transcriptional co-repressor 3)
- CACNA2D2 (calcium voltage-gated channel auxiliary subunit alpha2delta 2)
- CACNA1H (calcium voltage-gated channel subunit alpha1 H)
- CLCA4 (chloride channel accessory 4)
- E4F1 (E4F transcription factor 1)
- HCP5 (HLA complex P5)
- DYNLL1 (dynein light chain LC8-type 1)
- ACTL8 (actin like 8)
- ZG16 (zymogen granule protein 16)
- MEP1A (meprin A subunit alpha)
- CEACAM5 (CEA cell adhesion molecule 5)
- HAGH (hydroxyacylglutathione hydrolase)
- RHBDF1 (rhomboid 5 homolog 1)
- CDIP1 (cell death inducing p53 target 1)
- RPL41 (ribosomal protein L41)
- RPS5 (ribosomal protein S5)
- CIAPIN1 (cytokine induced apoptosis inhibitor 1)
- RPL19 (ribosomal protein L19)
- PCCA (propionyl-CoA carboxylase subunit alpha)
- GPD1L (glycerol-3-phosphate dehydrogenase 1 like)
- CRYBG2 (crystallin beta-gamma domain containing 2)

Decreased expression (44):
HS2ST1 WASHC4 ZFYVE16 PPP1R3A MYRF SMPX ACADM ALCAM MAGEL2 KHSRP ZMYM4 MRPL4 IKZF1 DIRAS3 SNCAIP HS3ST3B1 TLR5 SOX9 RIMBP2 MMP7 SLC28A3 NLRP3 EPYC PKN2 NPM3
SPTLC1 AGPAT4 NKX2-2 EMILIN2 CEP43 GAS1 ITGB1BP2 CLINT1 COPS7A DOCK10 C5orf15 PAPPA TRDN PIK3C2G PLA2G4A CCN4 NAA35 OTUB2 ZNF528
